Organism: Homo sapiens
Source: Harmonizome dataset LINCS L1000 CMAP Signatures of Differentially Expressed Genes for Small Molecules
Set type: small molecule perturbation
Association: gene-small molecule associations by differential expression of gene following small molecule perturbation
Measurement: gene expression by L1000 assay

Increased expression (23):
- HOXC6 (homeobox C6)
- CXCL8 (C-X-C motif chemokine ligand 8)
- VWF (von Willebrand factor)
- COL4A2 (collagen type IV alpha 2 chain)
- HOXC10 (homeobox C10)
- CYBA (cytochrome b-245 alpha chain)
- CLU (clusterin)
- 1060P11.3
- SPAG4 (sperm associated antigen 4)
- NAV3 (neuron navigator 3)
- MARCKS (myristoylated alanine rich protein kinase C substrate)
- DUSP5 (dual specificity phosphatase 5)
- CFD (complement factor D)
- BASP1 (brain abundant membrane attached signal protein 1)
- MAP1B (microtubule associated protein 1B)
- NR2F2 (nuclear receptor subfamily 2 group F member 2)
- CBLB (Cbl proto-oncogene B)
- STC1 (stanniocalcin 1)
- NEFL (neurofilament light chain)
- IGFBP4 (insulin like growth factor binding protein 4)
- JAG1 (jagged canonical Notch ligand 1)
- CITED2 (Cbp/p300 interacting transactivator with ED-rich tail 2)
- CST3 (cystatin C)

Decreased expression (23):
SERPINA1, SCGB2A1, SCGB1D2, NMU, TRDV3, EXT1, DPP4, FRZB, GREM1, SPON1, CD200, TRD, OLFM4, SDC2, HSD17B6, S100A8, MMP7, MRPL13, DNAJA3, TSPAN7, CD47, IL17RB, DKK3

Set: BRD-K57592392_-666_A375_6.0_h_10.0_um
